Gene list: CPC006 SW620 6H-BRD-K31342827-12.12
Species: Homo sapiens
Database: Enrichr library LINCS L1000 Chem Pert
Set type: genes differentially expressed after treatment with a drug or compound
Resource: https://clue.io/

Up-regulated or higher (55):
- MAN2B1 (mannosidase alpha class 2B member 1)
- FRMPD1 (FERM and PDZ domain containing 1)
- CDC42EP4 (CDC42 effector protein 4)
- CR2 (complement C3d receptor 2)
- BATF (basic leucine zipper ATF-like transcription factor)
- MTMR7 (myotubularin related protein 7)
- DSG2 (desmoglein 2)
- NR0B1 (nuclear receptor subfamily 0 group B member 1)
- AP1M2 (adaptor related protein complex 1 subunit mu 2)
- TGFB3 (transforming growth factor beta 3)
- APMAP (adipocyte plasma membrane associated protein)
- CBFA2T2 (CBFA2/RUNX1 partner transcriptional co-repressor 2)
- NPAS2 (neuronal PAS domain protein 2)
- DDX27 (DEAD-box helicase 27)
- YRDC (yrdC N6-threonylcarbamoyltransferase domain containing)
- ZXDC (ZXD family zinc finger C)
- HUS1 (HUS1 checkpoint clamp component)
- DBI (diazepam binding inhibitor, acyl-CoA binding protein)
- NOTCH1 (notch receptor 1)
- CACYBP (calcyclin binding protein)
- PRUNE1 (prune exopolyphosphatase 1)
- PRPF18 (pre-mRNA processing factor 18)
- APOA1 (apolipoprotein A1)
- CNMD (chondromodulin)
- PRPH (peripherin)
- ITGA8 (integrin subunit alpha 8)
- DYRK1B (dual specificity tyrosine phosphorylation regulated kinase 1B)
- BMAL1 (basic helix-loop-helix ARNT like 1)
- KBTBD2 (kelch repeat and BTB domain containing 2)
- ITCH (itchy E3 ubiquitin protein ligase)
- CDC45 (cell division cycle 45)
- COL4A3 (collagen type IV alpha 3 chain)
- ARSD (arylsulfatase D)
- FAM174B (family with sequence similarity 174 member B)
- ABCC5 (ATP binding cassette subfamily C member 5)
- DNAJB4 (DnaJ heat shock protein family (Hsp40) member B4)
- AQP7 (aquaporin 7)
- BZW1 (basic leucine zipper and W2 domains 1)
- PPIA (peptidylprolyl isomerase A)
- IFT122 (intraflagellar transport 122)
- EP400 (E1A binding protein p400)
- OR2J3 (olfactory receptor family 2 subfamily J member 3)
- ZWILCH (zwilch kinetochore protein)
- NR0B2 (nuclear receptor subfamily 0 group B member 2)
- TANC2 (tetratricopeptide repeat, ankyrin repeat and coiled-coil containing 2)
- DCAF6 (DDB1 and CUL4 associated factor 6)
- IGF1R (insulin like growth factor 1 receptor)
- CTSL (cathepsin L)
- FZR1 (fizzy and cell division cycle 20 related 1)
- IGFBP1 (insulin like growth factor binding protein 1)
- TALDO1 (transaldolase 1)
- GTF2H2B (general transcription factor IIH subunit 2B (pseudogene))
- AGO2 (argonaute RISC catalytic component 2)
- SLC25A46 (solute carrier family 25 member 46)
- PPFIBP2 (PPFIB scaffold protein 2)

Down-regulated or lower (32):
ABHD2, KIF5C, IGHM, CEACAM5, PPP4C, ATP6V1D, DHRS2, NPRL2, HSPH1, ZYX, DPYD, PRB1, CPS1-IT1, AGK, ZNF91, MELK, ABCD3, C1orf56, BLCAP, ADCK2, AKR1C1, CD47, CRHR1, SMYD3, MFNG,
MARS1, NOP14-AS1, ZSCAN12, CD40, ACSBG1, GATA3, PSMC6
